# Camptothecin-2.5 mg/kg in Saline-Rat-Heart-3d

Organism: Rattus norvegicus
Source: Enrichr library DrugMatrix
Set type: genes differentially expressed in rat or human cells and tissues after a compound
Resource: https://ntp.niehs.nih.gov/drugmatrix/

Up-regulated or higher (286):
Smad5, Cycs, Gja1, Apoa1, Dnajb6, Snx3, Pdk4, Slc25a36, Uso1, Echs1, Sec11a, Tln2, Tcp11l2, Stat3, Lmod2, Hacd2, Rpl6, Ccng1, Iars1, Slc7a12, Cox5a, Arid2, Klhl7, Col5a1, Nedd4,
Col4a1, Rtn1, Gga3, Stard7, Zfp36l1, Rrad, Itpa, Xab2, Acad8, Bzw2, Get4, Tspan12, Cdip1, Hmgb2, Cyp2c6, Sptbn1, Ndufa5, Rcan2, Fam120a, Tmem50a, Rps15, Mlip, Rpl10, Thada, Atf3,
Atp5mc3, Kmt5c, Fh, Folh1, Tle5, Popdc2, C17h6orf62-ps1, Txnip, Canx, Enc1, Itgb1, Cltc, Ndel1, Cyp4b1, Stmp1, Atad1, Hoxa1, Ctss, Tmem50b, Hrg, Hmga2, Slain2, Mgat3, Pde2a, Tsc22d1,
Inha, Pdlim3, Cavin3, C1qbp, Rraga, Egln3, Spp2, P4hb, Atp5mc2, Auh, Pnp, Adamts1, Nid1, Banf1, Gpcpd1, Fhl1, Snw1, Mrfap1, G0s2, Ufsp2, G3bp2, Purb, Sorbs1, Nlgn2, Mfap5,
Chmp5, Col6a1, Vps51, Rrp7a, Hmgn3, Ntmt1, Dram2, Perp, Tnni3k, Serpina3c, Prdx2, Scn7a, Ppfibp1, Rps3a, Pdlim1, Mrps5, Dab2ip, Rheb, Mrps7, C1qc, Ramp2, Ccdc80, Pgap6, Abtb2, Pphln1,
Pgam1, Col6a3, Cert1, Cisd1, Prkar2a, Cep85, Jam2, Fez2, Ppp1cc, Cdkn1a, Tns1, Vdac3, Tmpo, Mmp2, Schip1, Alb, Ube2b, Inhbe, Hspb6, Dusp2, Slc25a3, Tmem222, Ifngr1, Mapk1, Cdkn2c,
Cox6a2, Adamtsl4, Tsc22d3, Pecr, Rnpep, Sox18, Wdr13, Vamp2, Urod, Irf7, Tek, Tpt1, Barhl1, LOC690109, Csrp3, Prps1, Ndufs7, Selenop, Lum, Tjp1, Acta2, Ldhal1, Pfdn1, Inpp5b, Paqr6,
Gda, Ackr3, Casq2, Dstn, Sub1, Tmed2, Cyp1a1, Tmed7, Osbpl9, Efr3a, Sult1e1, Map2k1, Bmal1, Ephx2, Sh3bgr, Col4a5, Sult1a1, Rab11fip5, Fyttd1, Slk, Npm1, Pdlim5, Anp32e, Ifrd1, Dennd5a,
Mfn1, Fabp1, Lmcd1, Sorbs2, Htra3, Ece1, Kcna2, Vegfa, Kcnk3, Arhgap21, Zfx, Dlat, Cfl1, Pabir1, Rgs5, Plekhb2, Rexo2, Lypla1, Rtl8a, Mtus1, Lage3, Slc25a4, Acsl1, Dsp, Hnrnpa1,
Fam174a, Ivns1abp, Atp6ap2, Gsta2, Scn4a, Ldha, Rack1, Olr1, Sesn1, Tgm2, Cox15, Anxa5, Gc, Muc17, Depp1, Sap30bp, Slc2a4, Ccdc141, Cd36, Atp5f1c, Fermt2, Acadl, Rps8, Dcn, Cav1,
Rbm39, Dao, Gpha2, Clic4, Fkbp1a, Bzw1, Ppp1r3c, Dot1l, Tmem65, Apoc1, RGD1561181, Adora3, Fth1, Rnf19a, Rab11a, Mrpl28, Cnn3, Mgp, Eln, Plat, Kiaa0930, Calm2, Prpsap2, Polr1h, Ndufaf8,
Uqcc1, Agrn, Hp, Postn, Fhl2, Adprhl1, Glod5, Gdi2, RT1-DMb, Slc38a2, Glul

Down-regulated or lower (313):
Abcb6, Acaa2, Acadm, Acads, Acadvl, Acat1, Acot13, Acot9, Acta1, Actn2, Acyp1, Afg3l2, Akr1a1, Akr1b1, Akt1, Akt2, Alas1, Alas2, Amfr, Anapc11, Ankmy2, Anpep, Apoe, Araf, Arl6ip5,
Asic3, Atp5f1a, Atp5f1d, Atp5mc1, Atp5mf, Atp5po, B3galnt1, Babam2, Bag3, Bag6, Bckdhb, Bola1, Btbd1, Btg2, C18h18orf32, C20h6orf136, Calm3, Cavin1, Cd74, Cdc5l, Cdh13, Cdv3l1, Chchd3, Churc1, Ciao2a,
Cidea, Ckm, Clic5, Clu, Coa5, Cops6, Cops9, Coq10a, Coq9, Cox17, Cox18, Cox7a2l, Cox7b, Cpt1b, Cpt2, Crat, Cryab, Crym, Cs, Csde1, Cstb, Ctdsp1, Cxxc5, Ddc, Ddi2,
Ddit4l, Ddx1, Decr1, Dennd2b, Dnpep, Doc2g, Eef1b2, Eef2, Eif4e, Emc3, Etfb, Fabp4, Fads1, Fahd2a, Fam111a, Fam162a, Fam89b, Fgl2, Folr1, Fos, Gadd45gip1, Gars1, Gipc2, Gnb1, Gpc1,
Gpx3, Grpel1, Gstp1, Guk1, Habp4, Hadhb, Hand1, Hcfc1r1, Hikeshi, Hipk2, Hk1, Hmgn1, Hnrnpk, Hprt1, Hrc, Hspa5, Hspa8, Hspb8, Hspe1, Ibsp, Idh3g, Ier2, Ikzf5, Inpp5a, Irf2bpl,
Itga7, Kcnt1, Kgd4, Khk, Kiaa1191, Klf4, Klf6, Kmt2b, Lamtor1, Lamtor2, Lamtor4, Larp4b, Ldaf1, Ldhb, Lias, Lix1l, LOC685548, Ltap1, Luc7l2, Macrod1, Map1a, Marchf6, Mavs, Mdh1, Mdh2,
Me3, Mef2a, Mfge8, Micos10, Mmp15, Mpc1, Mrpl11, Mrpl16, Mrpl17, Mrpl27, Mrpl3, Mrpl30, Mrpl41, Mrpl42, Mrpl43, Mrpl45, Mrpl53, Mrps23, Mrps24, Mrps25, Mrps28, Mrps30, Mrps35, Mrps9, Msrb1,
Mtarc2, Mtx2, Myadm, Mybpc3, Myl3, Mylk3, Ndufa3, Ndufaf3, Ndufb10, Ndufb11, Ndufb5, Ndufb7, Ndufb8, Ndufs2, Ndufv2, Nexn, Nf1, Nfib, Nit2, Nme2, Nnt, Npc2, Nrep, Nudt3, Obscn,
Optn, Orai1, Oxa1l, Pacc1, Pacsin3, Pank4, Park7, Pcbp1, Pcca, Pccb, Pdcd6, Penk, Pgk1, Pgp, Phospho1, Pitpnb, Pklr, Plac8, Plec, Plk2, Plpp7, Pnpla2, Popdc1, Ppa1, Ppp1r18,
Ppp2cb, Prkar1a, Prph, Psmb3, Psmc2, Ptpn11, Ran, Rbis, Retsat, RGD1561117, RGD1563521, RGD1564906, Rnf130, Rnf7, Rpl12, Rpl23, Rpl32, Rps10, Rps11, Rps17, Rps19, Rps20, Rps6, Rpsa, RT1-Da,
Rtn2, Rufy1, S100a4, Samm50, Sar1b, Scn1b, Scp2, Sdf4, Sdhb, Sdhd, Selenoh, Selenow, Serbp1, Serf2, Sert1, Sgcb, Slc12a7, Slc6a8, Sln, Snn, Son, Spink8, Spop, St3gal6, Suclg1,
Tagln, Tbca, Tcea3, Tfrc, Timm10, Timm13, Tln1, Tmcc2, Tmem11, Tmem134, Tmem38a, Tmem80, Tnfsf12, Tnni3, Tpd52l1, Tpm1, Tpm4, Trim35, Ttc1, Tubb4b, Tyrobp, Ubl3, Ubqln4, Ubxn6, Ugp2,
Uqcc2, Uqcrh, Usf2, Vdac2, Vegfb, Wdr77, Wdr83os, Wipi1, Xirp1, Ybx1, Ywhah, Zfand6, Zfp330
